Gene list: PXK knockdown 96h A549
Species: Homo sapiens
Database: Enrichr library L1000 Kinase and GPCR Perturbations
Set type: genes differentially expressed after knockdown, knockout, mutation or overexpression of the named gene
Resource: https://clue.io/

Up-regulated or higher (300):
AAK1 ABCC5 ABO ACKR2 ACOT11 ADAM3A ADARB2 ADRB2 AGAP2 AHCYL2 AHDC1 AIM2 AKAP5 ALDOAP2 ALG8 ALPK1 ALX4 ANKRD53 APC ARHGEF15 ARR3 ATF7 ATP11A ATP5PB ATPAF2
B3GALT5 BAZ2A BICDL1 BMP7 BTF3P11 BTG4 C1orf216 C22orf31 C6orf47 C8orf44 CACNA1B CASP10 CBARP CCDC25 CCND1 CDC16 CDC27 CELF1 CFAP410 CFAP46 CHD4 CHPF CIITA CLC COPS8
CPLANE2 CRHR2 CROCCP3 CRYBG2 CSNK1G1 CST7 CYB5B CYRIB CYSLTR2 CYTH4 DCAF1 DCAF4 DDX6 DMP1 DNAAF8 DNAH17 DNAJC13 DPP3 DPY19L1P1 DSTYK DTNA DUX1 DUX4L8 EIF3G ELL
EPB41L4A EPB41L5 EPCIP ERBIN ERC1 ERICH1 ERMAP ESRRB ETV2 EVI5 FAM107A FAM66D FBXL12 FBXL8 FLAD1 FLJ42627 FRK GAB1 GAST GH2 GK2 GNAI1 GNL3L GOLGB1 GP9
GPER1 GPR45 GPRASP3 GSG1 GUCY1B2 GYPE H2AC6 H4C13 H4C7 H6PD HCG4B HHIPL2 HMGCR HNF4A HOXD12 HRH2 HS3ST1 HTR3A HTR7 IFIH1 IGLV6-57 IL12RB1 IL15RA IREB2 ISL1
KCNE1 KCTD3 KIF25-AS1 KIF26B KLHL12 KLHL26 KRT33A KRTAP1-1 KRTAP1-3 LAMTOR2 LARGE1 LATS1 LBX1 LINC01963 LMF2 LPAR2 LRRC37A3 LY96 MAGI1 MAP3K13 MAP4 MAPK4 MAPRE2 MAPRE3 MARCHF2
MAU2 MED31 MELTF MINDY3 MIR622 MMP28 MRTFA MTMR8 MTNR1A MTUS2 MUC5AC MYH7B NACA2 NAGA NAT8B NBR2 NCLN NCR2 NDOR1 NEUROG3 NHLH2 NOLC1 NOTCH4 NPBWR2 NR2C1
NR2E3 NYX OCM2 OCRL OLFML2A OR1F2P OR2S2 OTOF OVOL1 P2RX3 PARD6B PARP6 PCDH9 PCDHA5 PCDHGA8 PDE12 PDX1 PEX16 PHKG1 PIN1P1 PLAAT2 PLD2 PMS2P4 POU3F4 PPARA
PRB3 PRDM10 PRICKLE3 PRKCB PRM2 PRX PSMB2 PTPN9 RAB40C RAD50 RARB RASSF4 RASSF8 REM1 RGP1 RING1 RNASE3 RREB1 RS1 RUNX1 RUNX2 RXFP3 SBF1 SCAMP1 SEMA3D
SEMA4G SFXN3 SH2D3A SI SIKE1 SIRT3 SIRT4 SIX5 SLC11A1 SLC12A4 SLC16A3 SLC34A1 SLC39A9 SLC6A4 SNAPC5 SOX1 SPATA31F2P SPIN2A SPMAP2 SPRYD7 SSH3 ST18 STIM1 SUPT7L TAC3
TAF7L TAOK3 TAS2R13 TAS2R9 TAX1BP1 TBC1D22B TCIRG1 TECTA THAP3 TIAM2 TKFC TMEM204 TMPRSS5 TNFRSF4 TRIM15 TRIM23 TRMO TRMU TRPC2 TSPAN32 TTLL5 TUB TUBB1 TULP1 TUT1
UBQLN4 UBXN2B UBXN7 VENTXP1 WIZ XPNPEP3 ZBTB7B ZC3H7B ZER1 ZFC3H1 ZFHX2 ZFR ZFYVE26 ZKSCAN8 ZNF133 ZNF154 ZNF221 ZNF224 ZNF528 ZNF549 ZNF556 ZNF675 ZNF701 ZNF749 ZNF839

Down-regulated or lower (300):
DNALI1, RAD54B, JPT2, PCDHGA3, INVS, PRMT5, RPLP1, TOP3A, OR5I1, CFL1, KIF4A, EPN2, NOL6, BRMS1, NLE1, CLP1, MAGOHB, MRPS14, ARPC4, NCAPD3, HMG20B, NEK2, MX2, RSL1D1, ANAPC15,
ATG4B, TIMELESS, U2AF2, CYP7B1, KIAA0408, RPSA, GTF3C3, DDX31, PHLPP2, DCAF15, KIFC1, FBXO5, HUWE1, TADA3, TESPA1, ZNF395, DNA2, BUB1, PLSCR1, DPH5, HSPE1, RBM22, ARHGAP45, RPP30, ABRAXAS2,
SF3B2, SRBD1, ITSN2, TTK, SOX4, MAP4K2, PPP4C, ASF1B, DDX28, GTF3C2, PSMB5, SUCLG1, CUL2, DPH2, ZWINT, MEF2D, MRPL17, GRTP1, VSNL1, NRF1, CENPN, RNASEH1, TSC22D2, CIAO1, SPAM1,
MRPL49, STMN1, BRCA1, PPP2R2D, METAP1, POLR2C, MAGEC3, SUMO1, TAAR2, PRIM1, HAND1, EMID1, CDC40, CACNG1, PRC1, DCAF10, TOP2A, PWP2, ALMS1, HS3ST3B1, ZDHHC7, CEBPG, LFNG, PCIF1, DNAJC9,
STIL, DENR, NEK4, CDC25A, UBE2E1, PAGR1, RECQL4, LAS1L, HCRT, ASPM, OTUD3, MRPS2, PKD2L2, TINF2, CBLB, XPO6, HILPDA, ANKHD1, PPP1R17, CDK19, BANP, ERGIC3, EEF1G, KCNAB3, NOL11,
CHRNA9, ZNF324B, TUBB4B, ITPK1, MTIF2, CACYBP, SCAP, E2F6, GEMIN4, KHDRBS1, E2F2, CHTOP, MLEC, NAA11, MBIP, ATP6V0C, BSN, TMC7, EXOSC2, FGF2, SNRPB, LRPPRC, LGR5, DDX18, VPS54,
VDAC2, FPR3, NONO, ITGB5, DPY19L2P2, RERGL, PHC3, TLX1, DECR1, TIAL1, PROSER1, PGP, NUP54, COL19A1, ARFGAP1, PIK3CG, PBLD, CDC7, RPS2, DNM1, UBE2I, LBR, DBNDD1, RRP1B, RPS12,
NAA60, MRPL58, NEDD9, BIRC5, MKI67, SULT1E1, HMGB1, PDCD2, KRT84, SLC25A32, CDC23, PKMYT1, OGFOD2, MBOAT7, LSM2, C1orf159, RSL24D1, UCP2, PSMC3IP, MED21, DDX23, KAT5, TRIM17, CDC20, ATP8A2,
VAPB, STRAP, RNF8, MAP2K1, MARK4, ZNF329, DCAF17, GNA14, MIS18A, PHF8, FASLG, RBL1, ADAM19, FAU, AAGAB, CYB561D2, RACGAP1, THAP10, MRPS35, TOMM70, PSMD6, COPA, MCPH1, SPHK2, ATP6V0A2,
MSH6, CDK20, DAZAP1, NCAPH, TEX15, DDX19A, FOXM1, FAM89B, KCNJ6, POLA2, PHKA1, KIAA0040, CSNK1G2, POU2F1, RBM19, SNTB1, LDB1, EGR3, RIPPLY3, SYNJ2, RYBP, MACF1, KIF15, GINS3, INPP5E,
ACTR3, RFX7, EDC4, ABHD3, KIF13B, XRCC1, ZNRD2, CT55, IDH3G, NRXN3, PRP4K, CHKA, RPN1, MBD2, DPYS, CENPA, POLR2L, INPP5B, PTTG1, ZNF35, SHCBP1, KLHL20, SOCS3, WDR74, TRMT13,
RHBG, KIF2C, CERS2, TFB1M, PLA2G3, UMPS, PPFIA3, PSMA7, TNK1, CCRL2, RFC5, NUP88, FASTKD2, HJURP, RARA, NUP93, CASC3, SON, PBK, KLC2, SLC6A16, KLK12, MRPL9, MRPL11, DARS2
